# CPC006 WSUDLCL2 6H-piplartine-10.0

Organism: Homo sapiens
Source: Enrichr library LINCS L1000 Chem Pert
Set type: genes differentially expressed after treatment with a drug or compound
Resource: https://clue.io/

Up-regulated or higher (154):
AASS, ABCF2, ABHD6, ABR, ACKR4, ACSBG1, ADH5, AFF1, AK2, AKAP8L, ALG12, ANK1, AP2S1, AP5Z1, APBA1, APEH, ARFGAP1, ARID1A, AURKA, BCL7C, BMP10, BRWD1, BSPRY, C1orf35, C2CD2L,
C5, CAP2, CCND2, CD163, CD44, CDH3, CEP104, CHAC1, CLDN15, CLEC16A, CLIP1, CLN5, COCH, COPS7B, COPS8, COPZ1, CORO1A, CPN2, CROCCP3, CYLD, CYP2E1, DCAF11, DICER1, DNMT1, DPYSL4,
DR1, DUSP6, DYSF, EFCAB11, ELF5, EPB41L1, EPOR, EPS8, EPS8L1, ESYT1, ETAA1, FAH, FAM53B, GGCX, GJB3, GTF2E2, H2BC8, HFE, HIC2, HOXB8, HSPG2, HUNK, HUS1, IDUA, IFT122,
IGF2R, IL16, IL27RA, INPP5B, IPO9, IPPK, ISOC1, ITGA2, ITGB3, ITPR1, JMJD7, JPT2, KATNA1, KDM4C, KLF9, KLHL20, KLHL27, LHFPL6, LILRB3, LOXL2, MAB21L1, MBNL1, MEAK7, MELK, MEST,
MIS18A, MLEC, MPP3, MRPL24, MTHFD2, NEU2, NPAS1, NPBWR2, NPHP4, NPR2, NPRL3, NR2F6, NR4A3, NREP, NRIP3, OPRD1, OR7C1, P2RY2, PATJ, PDE4A, PDE4DIP, PGAM1, PGGT1B, PMP22, POU3F2,
PPWD1, PRNP, PROM1, PTK2B, RAD50, RASA1, RASL12, RBCK1, RFC5, SOS2, SRCAP, SUV39H1, TAF1A, TCP11L1, TEAD3, THRA, TJAP1, TNFAIP8, TRIM13, UBE2C, WASHC4, WDR7, XK, YRDC, ZNF586,
ZNF821, ZWILCH, ZXDB, ZXDC

Down-regulated or lower (66):
LILRB3, APOC4, USP6NL, HSD17B11, CYP3A43, TNFRSF21, NET1, ACAT1, ALDH1B1, ASGR2, GDPD5, TCF12, CYLC1, CYP2A7, CCN2, RNMT, CIAO1, CALR, CTNND1, MAPKAPK2, PAK6, BRAP, ASS1, GNL3L, DICER1,
AJAP1, ECEL1, FBLN1, CIB2, ATF4, CHPT1, LYN, CENPM, GPAA1, CD6, BMP2K, DNAH9, MYDGF, RBM6, CD59, PPP1R12B, KAZN, PPP1R17, ERAP1, DDX3X, CEP164, PPP1R13L, RAB27A, CREB3L1, NQO2,
GAP43, CEP83, CDC20, NGRN, LPGAT1, FMO2, COPB2, ALDH3B1, BRCA2, ATXN7L1, CSTF1, DLK2, PUM2, SMNDC1, CDK10, CACNB1
